Triclosan_LS 180
Homo sapiens, Harmonizome dataset Tahoe Therapeutics Tahoe 100M Perturbation Atlas

Triclosan perturbation in LS 180 cell line (Tahoe Therapeutics)

Set type: drug perturbation
Association: gene-drug perturbation associations by differential expression of gene following drug perturbation
Measurement: gene expression by RNA-seq

Increased expression (100):
- MDM2 (MDM2 proto-oncogene)
- HSP90AA1 (heat shock protein 90 alpha family class A member 1)
- SLC12A2 (solute carrier family 12 member 2)
- GPHN (gephyrin)
- CDC42BPA (CDC42 binding protein kinase alpha)
- HSP90AB1 (heat shock protein 90 alpha family class B member 1)
- EREG (epiregulin)
- RPL26 (ribosomal protein L26)
- SCD (stearoyl-CoA desaturase)
- VCL (vinculin)
- NPM1 (nucleophosmin 1)
- ATP1B1 (ATPase Na+/K+ transporting subunit beta 1)
- CEMIP (cell migration inducing hyaluronidase 1)
- TGFBR2 (transforming growth factor beta receptor 2)
- TRIM2 (tripartite motif containing 2)
- PRAG1 (PEAK1 related, kinase-activating pseudokinase 1)
- SLC7A11 (solute carrier family 7 member 11)
- ETNK1 (ethanolamine kinase 1)
- HSD17B12 (hydroxysteroid 17-beta dehydrogenase 12)
- PTBP3 (polypyrimidine tract binding protein 3)
- RNF43 (ring finger protein 43)
- DNAJC5 (DnaJ heat shock protein family (Hsp40) member C5)
- SOX9 (SRY-box transcription factor 9)
- LOC102724023 (glutamine amidotransferase class 1 domain containing 3B)
- CD44 (CD44 molecule (IN blood group))
- CALM1 (calmodulin 1)
- DSG2 (desmoglein 2)
- YWHAE (tyrosine 3-monooxygenase/tryptophan 5-monooxygenase activation protein epsilon)
- MICAL2 (microtubule associated monooxygenase, calponin and LIM domain containing 2)
- B2M (beta-2-microglobulin)
- PKP2 (plakophilin 2)
- RPS3 (ribosomal protein S3)
- MACC1 (MET transcriptional regulator MACC1)
- AREG (amphiregulin)
- MLEC (malectin)
- CAB39 (calcium binding protein 39)
- SLCO1B3 (solute carrier organic anion transporter family member 1B3)
- SPATS2L (spermatogenesis associated serine rich 2 like)
- TFRC (transferrin receptor)
- IRF2BP2 (interferon regulatory factor 2 binding protein 2)
- B4GALT5 (beta-1,4-galactosyltransferase 5)
- CENPF (centromere protein F)
- MYO1D (myosin ID)
- ARL15 (ARF like GTPase 15)
- ENO1 (enolase 1)
- SERPINB5 (serpin family B member 5)
- WDR43 (WD repeat domain 43)
- KIF5B (kinesin family member 5B)
- CD46 (CD46 molecule)
- CALM2 (calmodulin 2)
- PRSS3 (serine protease 3)
- SENP6 (SUMO specific peptidase 6)
- TBC1D5 (TBC1 domain family member 5)
- ABHD17C (abhydrolase domain containing 17C, depalmitoylase)
- TNS4 (tensin 4)
- RPS12 (ribosomal protein S12)
- BZW1 (basic leucine zipper and W2 domains 1)
- PUM2 (pumilio RNA binding family member 2)
- SHROOM3 (shroom family member 3)
- PCDHB16 (protocadherin beta 16)
- HNRNPR (heterogeneous nuclear ribonucleoprotein R)
- ZFP36L2 (ZFP36 like 2 zinc finger CCCH-type)
- CADPS (calcium dependent secretion activator)
- AP2B1 (adaptor related protein complex 2 subunit beta 1)
- SLC6A14 (solute carrier family 6 member 14)
- SET (SET nuclear proto-oncogene)
- KCNK1 (potassium two pore domain channel subfamily K member 1)
- DSCAM (DS cell adhesion molecule)
- NARS1 (asparaginyl-tRNA synthetase 1)
- MAL2 (mal, T cell differentiation protein 2)
- FBXL17 (F-box and leucine rich repeat protein 17)
- EIF3A (eukaryotic translation initiation factor 3 subunit A)
- ATP13A3 (ATPase 13A3)
- RPL11 (ribosomal protein L11)
- ANK3 (ankyrin 3)
- ST14 (ST14 transmembrane serine protease matriptase)
- PLAUR (plasminogen activator, urokinase receptor)
- MYOF (myoferlin)
- MECOM (MDS1 and EVI1 complex locus)
- BCLAF1 (BCL2 associated transcription factor 1)
- NEK7 (NIMA related kinase 7)
- NSRP1 (nuclear speckle splicing regulatory protein 1)
- ARB2A (ARB2 cotranscriptional regulator A)
- LIPH (lipase H)
- TNKS (tankyrase)
- RSL1D1 (ribosomal L1 domain containing 1)
- KIAA1217 (KIAA1217)
- TNFRSF10B (TNF receptor superfamily member 10b)
- NAP1L1 (nucleosome assembly protein 1 like 1)
- FBXW7 (F-box and WD repeat domain containing 7)
- DERA (deoxyribose-phosphate aldolase)
- CTNND1 (catenin delta 1)
- ITFG1 (integrin alpha FG-GAP repeat containing 1)
- SRSF5 (serine and arginine rich splicing factor 5)
- GNAQ (G protein subunit alpha q)
- CARD16 (caspase recruitment domain family member 16)
- CTNNB1 (catenin beta 1)
- CDK6 (cyclin dependent kinase 6)
- EPCAM (epithelial cell adhesion molecule)
- KLF6 (KLF transcription factor 6)

Decreased expression (100):
GAPDH, MUC6, HSP90B1, TMSB10, MUC5AC, NDRG1, FLNB, MT2A, LMO7, AGAP1, ITGA6, TXNIP, PKM, RPL35A, VEGFA, FTL, GREB1L, RPS6, ERO1A, HSPA5, AHNAK, P4HB, RALGPS2, RPLP1, FTH1,
ESYT2, GBE1, GRIN2B, LOC112694756, TTC3, RBPJ, TPM4, MUC17, EZR, S100A6, PARD3, PHLDA1, MED13, P4HA1, SVIL, NPSR1, KRT18, LDHA, RPS6KA5, GFPT1, CALR, DIAPH2, MUC5B, LMNA, RPL8,
FBXO11, EXT1, SERPINB1, ASPH, LPP, TEAD1, FAM13A, AGR2, RPS19, UBE2R2, KRT8, LGALS3, TAF15, BCAT1, LRCH1, CEACAM5, RPL19, S100A9, PITPNC1, IQGAP1, RAP1B, SPAG9, EGFR, CCNY, GLG1,
ACTG1, KRT19, ZNF292, ARIH1, MGAT5, NAB1, PPDPF, PSD3, ATP5F1B, MBNL1, RPS29, GRB10, PGK1, FNDC3B, USP53, YBX1, MT1X, RPS27, RPS11, ACTN4, SLC2A1, ERBIN, HERC4, MYO1E, CLOCK
